Organism: Homo sapiens
Source: Enrichr library LINCS L1000 Chem Pert
Set type: genes differentially expressed after treatment with a drug or compound
Resource: https://clue.io/

Up-regulated or higher (73):
- ABI2 (abl interactor 2)
- ADAR (adenosine deaminase RNA specific)
- ADCYAP1 (adenylate cyclase activating polypeptide 1)
- AGK (acylglycerol kinase)
- AGL (amylo-alpha-1,6-glucosidase and 4-alpha-glucanotransferase)
- ALG12 (ALG12 alpha-1,6-mannosyltransferase)
- ALG8 (ALG8 alpha-1,3-glucosyltransferase)
- ANKMY1 (ankyrin repeat and MYND domain containing 1)
- APOE (apolipoprotein E)
- ARG2 (arginase 2)
- ARID1A (AT-rich interaction domain 1A)
- ASAP2 (ArfGAP with SH3 domain, ankyrin repeat and PH domain 2)
- ATP2B1 (ATPase plasma membrane Ca2+ transporting 1)
- ATP2C1 (ATPase secretory pathway Ca2+ transporting 1)
- ATXN2L (ataxin 2 like)
- BCR (BCR activator of RhoGEF and GTPase)
- BHLHE40 (basic helix-loop-helix family member e40)
- C11orf71 (chromosome 11 open reading frame 71)
- CAPN10 (calpain 10)
- CCDC59 (coiled-coil domain containing 59)
- CCR9 (C-C motif chemokine receptor 9)
- CDC14A (cell division cycle 14A)
- CEBPD (CCAAT enhancer binding protein delta)
- CEP76 (centrosomal protein 76)
- CHRNG (cholinergic receptor nicotinic gamma subunit)
- CLEC4A (C-type lectin domain family 4 member A)
- COL1A1 (collagen type I alpha 1 chain)
- DPM2 (dolichyl-phosphate mannosyltransferase subunit 2, regulatory)
- DPT (dermatopontin)
- DUSP22 (dual specificity phosphatase 22)
- ENTREP3 (endosomal transmembrane epsin interactor 3)
- FGFR1 (fibroblast growth factor receptor 1)
- FOXRED2 (FAD dependent oxidoreductase domain containing 2)
- FUBP1 (far upstream element binding protein 1)
- GCLC (glutamate-cysteine ligase catalytic subunit)
- GRIK1 (glutamate ionotropic receptor kainate type subunit 1)
- GYS1 (glycogen synthase 1)
- H2BC8 (H2B clustered histone 8)
- HK1 (hexokinase 1)
- HSPB1 (heat shock protein family B (small) member 1)
- JPT2 (Jupiter microtubule associated homolog 2)
- KCNMA1 (potassium calcium-activated channel subfamily M alpha 1)
- KIF2C (kinesin family member 2C)
- LAMB4 (laminin subunit beta 4)
- LAP3 (leucine aminopeptidase 3)
- MAP2K5 (mitogen-activated protein kinase kinase 5)
- MTCL1 (microtubule crosslinking factor 1)
- MTERF3 (mitochondrial transcription termination factor 3)
- MVB12B (multivesicular body subunit 12B)
- NFATC3 (nuclear factor of activated T cells 3)
- NOS3 (nitric oxide synthase 3)
- NOSIP (nitric oxide synthase interacting protein)
- POLR1HASP (POLR1H antisense, pseudogene)
- PPFIBP1 (PPFIB scaffold protein 1)
- PRCP (prolylcarboxypeptidase)
- PTK2B (protein tyrosine kinase 2 beta)
- PTPRF (protein tyrosine phosphatase receptor type F)
- PUF60 (poly(U) binding splicing factor 60)
- RAD50 (RAD50 double strand break repair protein)
- SLC27A3 (solute carrier family 27 member 3)
- SMC1A (structural maintenance of chromosomes 1A)
- SMNDC1 (survival motor neuron domain containing 1)
- SOX11 (SRY-box transcription factor 11)
- STX4 (syntaxin 4)
- TBXA2R (thromboxane A2 receptor)
- TRAPPC3 (trafficking protein particle complex subunit 3)
- UGCG (UDP-glucose ceramide glucosyltransferase)
- VAV3 (vav guanine nucleotide exchange factor 3)
- ZNF329 (zinc finger protein 329)
- ZNF839 (zinc finger protein 839)
- ZNRF4 (zinc and ring finger 4)
- ZZEF1 (zinc finger ZZ-type and EF-hand domain containing 1)
- ZZZ3 (zinc finger ZZ-type containing 3)

Down-regulated or lower (44):
- ATP7A (ATPase copper transporting alpha)
- ZNF586 (zinc finger protein 586)
- GINS2 (GINS complex subunit 2)
- HSPH1 (heat shock protein family H (Hsp110) member 1)
- ALOX12 (arachidonate 12-lipoxygenase, 12S type)
- ICAM1 (intercellular adhesion molecule 1)
- LINC01565 (long independently transcribed non-coding RNA 1565)
- DYNLL1 (dynein light chain LC8-type 1)
- CREBBP (CREB binding lysine acetyltransferase)
- IGHM (immunoglobulin heavy constant mu)
- CD84 (CD84 molecule)
- COPB2 (coat protein complex I subunit beta 2)
- COLGALT2 (collagen beta(1-O)galactosyltransferase 2)
- NREP (neuronal regeneration related protein)
- MAPKAPK2 (MAPK activated protein kinase 2)
- GUCY1A2 (guanylate cyclase 1 soluble subunit alpha 2)
- PPP2R5D (protein phosphatase 2 regulatory subunit B'delta)
- PHGDH (phosphoglycerate dehydrogenase)
- CCL18 (C-C motif chemokine ligand 18)
- DNMBP (dynamin binding protein)
- ADCY2 (adenylate cyclase 2)
- FKBP4 (FKBP prolyl isomerase 4)
- ETF1 (eukaryotic translation termination factor 1)
- ELAVL4 (ELAV like RNA binding protein 4)
- GPX7 (glutathione peroxidase 7)
- JMJD7 (jumonji domain containing 7)
- DDX3X (DEAD-box helicase 3 X-linked)
- ADH5 (alcohol dehydrogenase 5 (class III), chi polypeptide)
- C14orf93 (chromosome 14 open reading frame 93)
- C6orf62 (chromosome 6 open reading frame 62)
- ELK4 (ETS transcription factor ELK4)
- CANT1 (calcium activated nucleotidase 1)
- ATXN7L1 (ataxin 7 like 1)
- CCPG1 (cell cycle progression 1)
- GGTLC2 (gamma-glutamyltransferase light chain 2)
- EED (embryonic ectoderm development)
- H3C11 (H3 clustered histone 11)
- MELK (maternal embryonic leucine zipper kinase)
- SHTN1 (shootin 1)
- NPC1 (NPC intracellular cholesterol transporter 1)
- HAUS7 (HAUS augmin like complex subunit 7)
- TRMT5 (tRNA methyltransferase 5)
- ATP2B2 (ATPase plasma membrane Ca2+ transporting 2)
- SPEN (spen family transcriptional repressor)

Gene set: CPC014 PC3 6H-hy-10044-10.0
